GSE184892 7 V 2 TREHALOSE HUMAN
Homo sapiens, Enrichr library RummaGEO DrugPerturbations 2025

Study: GSE184892
Set type: genes differentially expressed after treatment with a drug or compound
Resource: https://rummageo.com/

Up-regulated or higher (1060):
ABCA4, ABCA7, ABHD17A, ABLIM2, ACADVL, ACER2, ACOT11, ACTBL2, ADAM15, ADAP2, ADGRF4, ADGRG1, ADGRL1, ADTRP, AFAP1L2, AFDN, AGAP3, AGFG1, AGTRAP, AIG1, AK4, AKIRIN1, ALDH1L1, ALOX15, ALS2CL,
AMMECR1, AMOTL1, ANKEF1, ANKFN1, ANKK1, ANKRD18A, ANKRD46, ANXA8L1, AP1G2, AP1M2, AP1S3, APEX2, APH1A, APOC2, APOE, APOL1, APRT, AQP9, ARF5, ARF6, ARHGAP27, ARHGAP32, ARHGAP40, ARHGAP8, ARHGEF18,
ARHGEF35, ARHGEF4, ARHGEF5, ARL14, ARL4D, ARMC10, ARPC5L, ARRDC1, ARRDC4, ARRDC5, ARSF, ASB2, ASCC2, ASCL2, ASGR2, ASTL, ATG16L2, ATG4D, ATL2, ATP11B, ATP13A2, ATP6V0A4, ATP6V1F, AUP1, AUTS2,
B3GNT2, B3GNT4, B3GNT5, B4GALNT3, BAG3, BAIAP2, BAIAP2L1, BAK1, BAZ1A, BBLN, BCL11A, BCL3, BCR, BDH1, BEAN1, BGLAP, BHLHE40, BICD2, BIK, BIRC3, BOK, BST2, BTBD10, BTC, BTG2,
BTG3, BTRC, C10orf95, C19orf47, C1QL3, C21orf91, C22orf23, C5orf46, CA3, CADM4, CALM1, CAPN1, CAPN8, CARD18, CARD6, CARMIL3, CASP10, CASP4, CBX4, CC2D1A, CCDC144A, CCDC177, CCDC88C, CCL20, CCL5,
CCNC, CD163L1, CD164L2, CD244, CD2AP, CD86, CD9, CDA, CDC42SE1, CDC50B, CDH17, CDHR1, CDK5R1, CDK7, CDKN2A, CEACAM19, CEBPB, CEBPD, CEBPG, CELSR1, CEP170B, CERS4, CES4A, CES5A, CFLAR,
CHD7, CHFR, CHI3L1, CHIC2, CHMP1A, CHRNB1, CIAPIN1, CIDEB, CIMAP1B, CKMT1A, CKMT1B, CLDN1, CLDN16, CLDN17, CLTB, CMAS, CMIP, CMTR2, CNGA1, CNOT12, CNTN1, CNTNAP2, COASY, COL4A5, CORO2A,
CORO6, CPTP, CRABP2, CRB3, CRISPLD2, CRKL, CRTAM, CRYBB3, CRYBG2, CSF2RB, CSK, CTNNBIP1, CTSC, CUX1, CWH43, CXADR, CXCL10, CXCL16, CXCR1, CXCR2, CYB5R1, CYCS, CYP26B1, CYP27C1, CYP2C18,
CYP2R1, CYP4F2, CYTH1, DAAM1, DAPP1, DBNL, DCP2, DDIT4, DDR1, DEFB1, DENND1C, DENND2C, DENND6A, DESI2, DGKQ, DHRS1, DHRS11, DHRS2, DHRS3, DHX32, DLX5, DMD, DNAJA4, DNAJB1, DNAJC5,
DNER, DOCK6, DOCK8, DOK3, DOK4, DPT, DSC3, DSG3, DSPP, DTX2, DUS1L, DUSP12, DUSP13A, DUSP22, DVL1, DYM, DYNC1I2, DYNLL1, DYNLT1, EBPL, ECH1, EDDM13, EDN1, EEF1G, EFNA4,
EGLN1, EIF1AX, EIF3J, EIF4E, EIF4H, ELL2, ELL3, ELMO3, ELOVL1, EMB, ENAH, ENDOD1, ENOSF1, EPB41L4B, EPHA1, EPHA2, EPHB4, EPN2, EPS8L2, EPSTI1, EREG, ERP27, ESRP1, ESRP2, ESRRA,
ETV7, EVPLL, EXOSC4, EZR, F11R, F2RL1, FA2H, FAM110A, FAM110C, FAM135A, FAM162A, FAM193B, FAM199X, FAM222B, FAM241A, FAM25G, FAM89A, FBLIM1, FBXL18, FBXL19, FBXO2, FBXO3, FBXO44, FBXO45, FBXO46,
FBXO6, FBXW7, FGD3, FGD4, FGF11, FGFR2, FHDC1, FHIP1A, FKBP5, FLRT3, FNBP1L, FNTA, FOS, FOXC1, FOXN1, FOXO1, FRMD4B, FURIN, FUT1, FYTTD1, FZR1, GABPB2, GABRA3, GALNT1, GALNT3,
GAST, GBP6, GEMIN8, GFOD1, GFUS, GID8, GIPC1, GJA5, GJB3, GJB4, GLO1, GMIP, GNA15, GNAI1, GNAI3, GNAL, GP6, GPBP1L1, GPR153, GPR15LG, GPR37, GPR87, GRAMD2A, GRHL2, GRHL3,
GRK2, GSDMC, GSTO2, GSTP1, GUCY2C, GUCY2D, H2BC21, H3-3B, HACD2, HCAR2, HCAR3, HDAC4, HDIP1, HELZ2, HES2, HEXIM1, HIBCH, HIP1R, HIPK3, HLA-B, HLA-DOB, HLA-E, HMGCS2, HOMER1, HOMER2,
HOOK2, HOXA1, HOXB3, HOXC13, HPS6, HR, HRNR, HS3ST1, HSD17B10, HSPA4L, HTATIP2, HYAL2, ICA1, ICOSLG, IDH2, IER2, IFFO2, IFIH1, IFNGR1, IFNK, IFNLR1, IGFL1, IGFL2, IGSF3, IGSF9,
IL10RA, IL17RE, IL1RN, IL20RB, IL27RA, IL36B, IL36G, IL36R, IL37, IL38, IL4R, ILRUN, INHBA, INKA1, INTU, IPO13, IRF6, IRF7, IRF9, IRX2, IRX4, ITGAM, ITGAV, ITGB6, ITGB7,
ITM2A, IVL, JAKMIP1, JARID2, JUP, KANK1, KANK4, KAZN, KCND3, KCNG1, KCNJ15, KCNK1, KCNK5, KCNK6, KCP, KCTD15, KCTD5, KDF1, KDM4B, KDM5B, KDM5C, KDM6B, KDM7A, KHNYN, KIAA0930,
KIAA1671, KIF12, KIF1C, KIF21A, KIFC2, KLC3, KLF10, KLF5, KLF8, KLHL25, KLHL31, KLK1, KLK4, KPLCE, KPNA7, KPTN, KRABD3, KRT2, KRT24, KRT27, KTN1, LAD1, LARGE2, LCE1A, LCE1B,
LCE1C, LCE1D, LCE1E, LCE1F, LCE2A, LCE2B, LCE2C, LCE2D, LCE3C, LCE4A, LCE5A, LCE6A, LDAF1, LGALS3BP, LGALS9C, LGALSL, LIMK2, LIPH, LMTK3, LNX2, LOC102724023, LOC102724428, LPAR5, LPIN3, LRAT,
LRATD2, LRRC1, LSR, LTA4H, LTB4R, LTB4R2, LYPD3, LYPLA1, LYPLA2, LYSMD4, LZTS3, MACROH2A1, MAF, MAFB, MAGEA11, MAGEB17, MALL, MALT1, MAN2C1, MAOB, MAP2K4, MAP3K1, MAP3K11, MAP3K6, MAP3K9,
MAP7, MAPK13, MAPK6, MARCO, MARK1, MARK2, MARK4, MARVELD2, MARVELD3, MAST4, MBD1, MCAT, MCC, MCL1, MIA, MIB2, MICALL1, MICALL2, MINK1, MKKS, MKNK2, MLIP, MLXIP, MMACHC, MMD,
MMP10, MMP28, MMRN2, MN1, MPST, MPZL2, MREG, MRPL14, MRPL15, MRPL23, MRPL42, MRS2, MT1X, MTMR1, MTRF1, MTSS1, MTX2, MYBPHL, MYCBP, MYCL, MYCT1, MYD88, MYO1D, MYO1E, MYOM3,
MYORG, N4BP1, N4BP3, NAA20, NAB1, NADSYN1, NBDY, NBEAL2, NCK2, NCKAP1, NCOA7, NDFIP2, NDUFV2, NECTIN1, NECTIN4, NFIA, NFKBIA, NFKBIZ, NHERF1, NHLH2, NHSL1, NHSL3, NIPAL1, NIPAL4, NIPSNAP3A,
NIT2, NLRP2, NLRX1, NOCT, NOP53, NOTCH3, NPAS1, NPEPPS, NR2F6, NRARP, NRIP1, NSG1, NUAK2, NUDCD2, NWD2, OFD1, OLFM2, OPN3, OTOP3, OTUB1, OTX1, OVOL2, P2RY4, PACSIN3, PAPLN,
PARD6G, PARP10, PARP12, PATJ, PCARE, PCDHB14, PCGF3, PCP4L1, PCSK7, PDCD10, PDE7A, PDGFB, PEDS1, PELI1, PER1, PERP, PEX3, PFKFB2, PGAP2, PGBD5, PGLYRP2, PGM2, PHEX, PHLDB3, PICK1,
PIGA, PIK3C2G, PILRB, PINX1, PIP5K1B, PITPNA, PKD2L2, PKP1, PKP3, PLA2G12A, PLA2G3, PLA2G4E, PLA2G7, PLD2, PLEKHA1, PLEKHF2, PLEKHG3, PLEKHG6, PLEKHN1, PLK2, PLPP2, PLSCR1, PLXNB1, PMEPA1, PMM2,
PMVK, PNLDC1, PNPLA4, PNRC1, POLG2, POLR1D, POLR3G, POP7, POSTN, PPA1, PPCS, PPFIBP2, PPIC, PPIP5K1, PPP1R13B, PPP1R13L, PPP1R14C, PPP2R2A, PPP2R2C, PPP2R5B, PPP4R1, PPP6R2, PPY, PRAG1, PRELID3B,
PRG2, PRKCD, PRKCH, PRKCSH, PRKCZ, PRKX, PRODH, PROM2, PRR15L, PRSS16, PRSS3, PRXL2A, PSD4, PSKH1, PSMD14, PSORS1C2, PSTPIP2, PTBP3, PTK2B, PTK6, PTPN12, PTPN2, PTPN3, PTPN5, PTPRE,
PTRH2, PWWP3B, PYCARD, PYDC1, PYM1, R3HDM4, RAB18, RAB25, RAB38, RAB3D, RAB3IP, RAB4A, RAB7B, RAB9A, RABGGTA, RAET1L, RBBP8NL, RBM4, RBM8A, RBP1, RCC2, RCE1, RCOR1, RDH13, REEP3,
REEP4, REEP6, REPS1, RGL2, RGS12, RGS14, RHBDF2, RHBDL2, RHOB, RHOD, RHOV, RIC3, RIMS3, RIN2, RIPK4, RNASEH2A, RNF103-CHMP3, RNF126, RNF138, RNF141, RNF144B, RNF149, RNF19B, RNF217, RNF227,
RNF43, RNF8, ROGDI, RPL15, RPL18, RPL18A, RPL27, RPL27A, RPL29, RPL32, RPL35A, RPL4, RPL6, RPL8, RPS10, RPS11, RPS12, RPS16, RPS18, RPS25, RPS26, RPS3, RPS4X, RPS5, RPS6,
RPS8, RPSA, RREB1, S100A1, S100A14, SACK1A, SACK1B, SACK1C, SACK1F, SACK1G, SACK1H, SBNO2, SCAPER, SCO2, SCRIB, SDC1, SEC14L2, SELENOO, SELENOW, SEMA3C, SEMA3F, SEMA4B, SEPTIN8, SERPINA12, SERPINB11,
SERPINB5, SERPINB8, SERPINF2, SETD6, SFTPA2, SGPL1, SGSM2, SGSM3, SH2D3A, SH3BP1, SH3RF2, SH3YL1, SHB, SHISA6, SHTN1, SIAH1, SIAH2, SIN3B, SINHCAF, SIPA1L2, SKIC8, SLAMF7, SLC10A6, SLC13A5, SLC18B1,
SLC19A2, SLC1A3, SLC20A2, SLC22A23, SLC22A3, SLC25A13, SLC25A28, SLC25A39, SLC26A9, SLC27A4, SLC28A3, SLC2A1, SLC2A9, SLC33A2, SLC35F2, SLC37A1, SLC51A, SLC5A9, SLC6A11, SLCO3A1, SMIM22, SMOC1, SMPD2, SMPDL3B, SMUG1,
SMURF1, SNRK, SOWAHC, SOX4, SOX9, SP8, SPACA9, SPAM1, SPECC1, SPINK4, SPINT2, SPRR4, SPRR5, SPRTN, SRCIN1, SREK1IP1, SRRD, SRSF8, SSH3, ST6GALNAC2, STAMBP, STAP2, STARD10, STARD5, STIM1,
STK11IP, STK38L, STON2, STRN4, STX11, STX19, STX6, STXBP2, STXBP6, SULF2, SULT1C3, SULT1E1, SUSD6, SYCN, SYK, SYNGR2, TAB3, TADA2B, TAF11, TAF13, TBC1D14, TBC1D3L, TCAF2, TCEANC2, TDRD15,
TDRD6, TECR, TENT5B, TEX2, TFAP2A, TFEB, TGFA, TH, THBD, THOC7, TIMM13, TINAGL1, TLCD2, TLE1, TLE3, TLL1, TMBIM1, TMC6, TMC8, TMCC1, TMCC3, TMEM102, TMEM134, TMEM139, TMEM147,
TMEM154, TMEM238, TMEM259, TMEM273, TMEM41A, TMEM51, TMEM54, TMEM63C, TMEM69, TMOD3, TNF, TNFAIP3, TNFAIP8, TNK2, TNNI1, TNNI2, TNNT2, TOLLIP, TOM1L2, TOMM40L, TOP6BL, TP53AIP1, TPD52, TRABD, TRADD,
TRAF3IP2, TRAFD1, TREM2, TRIAP1, TRIB1, TRIM11, TRIM16, TRPM4, TRPV3, TSEN54, TSGA10, TSKS, TSPAN14, TSPO, TSTD1, TTC19, TUBA4A, TUBB2A, TUBD1, TUFT1, TXNIP, TYSND1, UBA3, UBA52, UBAC1,
UBALD2, UBAP1, UBE2D2, UBE2E2, UBE2G1, UBXN2A, UCHL3, UGP2, UGT1A6, UGT1A7, UQCRH, USP15, USP43, VAPB, VDR, VIPR1, VPS4B, VPS53, VSIG8, VWA5A, WDR59, WDR91, WNT10A, WNT6, WNT7B,
WWC1, WWP1, XAF1, XK, YBX3, YRDC, YWHAZ, ZAN, ZBTB7A, ZBTB7B, ZC3H12A, ZDHHC3, ZFP36, ZFYVE21, ZG16B, ZIM3, ZMYND8, ZNF185, ZNF219, ZNF274, ZNF276, ZNF296, ZNF365, ZNF385A, ZNF440,
ZNF562, ZNF57, ZNF680, ZNF692, ZNF706, ZNF710, ZNF793, ZNG1E, ZNRF2, ZPLD1

Down-regulated or lower (1485):
DDX3Y, STC2, PIGK, GNB1L, LOXL4, ACD, TNS1, ST7L, CPXM2, PRR13, ADRA1D, TMSB4Y, TNFSF12, MAGEF1, PRKD2, ECI1, FAM20C, ST8SIA2, PCNT, HMGN2, KCNJ2, ADAM9, CORO1B, SEMA3A, HSD17B11,
AIFM2, CSPG4, ZNF880, P4HB, SUSD1, CHRM2, KLF2, FIP1L1, KITLG, FRMD4A, SALL1, HNRNPLL, STON1, EPHX4, SOAT1, FILIP1, EHD3, CDC42BPA, RAPGEF6, MMP17, RASA4, WIPI1, RNF150, C3orf18, MXD3,
ACTR1B, CCDC136, NOMO1, DIPK2A, NRIP3, GLT8D1, ZNF689, PLXNA3, TTC3, KLHL15, FOXF1, PKN1, WNT5A, GAL3ST4, CCDC71L, EPHB1, PODN, RNF112, SUSD5, RAB3B, RNMT, ICAM3, FADS2, PDGFC, ANTXR1,
GPAA1, ARMCX2, LARP6, GLMP, MYPN, BICC1, PRCP, GLRB, ENOX1, FGF5, TRAF5, GMPR, C1orf198, DMRT2, ZFHX3, ANXA6, CUTA, EIF1B, EVA1B, GALM, ABCB4, COL13A1, LAMA1, SACS, TXNDC15,
THRA, BLOC1S6, NEK9, FNBP1, METAP1, COPB2, ZFAND5, DNPEP, TCF7, KDELR3, NIBAN1, CYFIP2, TNFRSF11B, SLC25A3, MCFD2, SEPTIN2, C8orf82, IRS2, TXNDC5, NEXN, ATL3, SAP30, DPF3, MATN2, ZC3H7B,
FHIP2A, HLTF, FBXL7, EIF4E3, ARHGEF40, BMPER, FCMR, FTL, SAMD5, B3GALT5, FGF13, PCBP2, SGCD, CAMK1, LHFPL6, GNS, ITGB3, FZD1, MAN1A2, FZD2, TCEAL8, PLPP7, CREB3L2, GLIS3, ALPK2,
SLC24A1, SNX8, TRPV2, TRIM8, MBTPS2, RTN1, CCNG1, CDK15, ZFHX4, SMIM44, GYPC, PCDH10, INPPL1, MGARP, ADD1, TMEM71, SPECC1L, SMAD4, PDP2, PCOLCE, DNAJC22, ZNF703, LMF1, PAPSS2, GSTM4,
SCFD2, DACT3, COPS7A, UCHL1, PIMREG, ITGA1, GNL1, SEMA5A, SEC61A1, OXTR, SEPTIN10, TEAD1, TPM2, VPS18, RICTOR, FKBP9, OLFML2A, SBF2, SLIT2, AEBP1, MAP1B, MYL9, RHOBTB3, SPOCD1, ISCU,
SFMBT2, CNIH3, VIRMA, DCLK2, PRRX2, PAG1, P3H4, MTHFD2, CPNE2, CYBA, FKBP7, INTS3, ATP8B2, CIZ1, SLC17A9, CREM, UBE2T, RNF169, ZBTB20, EGFL7, TMPRSS4, MPRIP, SPHK2, FANCA, LNX1,
DDIT4L, TXN2, PCYT2, GATA2, DUSP15, CD99L2, RFLNB, ADAMTS5, SIX4, RCAN2, SHISAL1, JAM2, SSTR1, CCN3, STK17B, PTPN13, HIP1, AMPD2, CALR, GTF2A1, SEPTIN6, PID1, ACTMAP, COL6A1, SCUBE3,
ARID5B, DVL2, LIFR, FAM180A, VEPH1, RSPO3, ADM, C6orf89, CBX3, ZNF521, MYCBP2, CHKA, NIN, LAYN, BEX4, JAZF1, CYTH3, PPARA, TRMT9B, TMX3, ZNF385D, PDE5A, ZKSCAN8, NBEA, RBPJ,
PITX2, FUT8, MARCHF8, MMGT1, CORO1C, TOX, CABLES1, PODXL, FBN1, LIN54, MGST3, PTPRQ, ETV1, SLC6A6, DDIT3, MAP3K3, RMDN1, ATP10A, BAHCC1, APOBEC3B, CHID1, RGS4, LMNA, MORF4L1, STX1B,
SMAD9, GMNN, DNAJB11, MEF2D, CLIP3, CYB5B, KDM5D, YTHDF3, PTPRS, CC2D2A, TWSG1, MFGE8, GOLM2, FOXRED2, ARHGAP17, ABI3BP, CANX, LOX, AREG, UAP1L1, ORAI3, ALDH6A1, PRRG3, UGGT2, ENPP2,
PPFIBP1, ARHGEF6, PSMB1, IFITM2, ALDH3B1, PIP4K2A, TULP3, TCF25, TENT5C, PLEKHB2, ANAPC15, CYB5R3, PCK2, ADGRL4, PDPR, ITPKA, ARHGAP35, TNFSF4, SEC24D, AKNA, RIPOR2, FUCA2, MOSMO, CYBRD1, MAD2L2,
TMEM243, HECW2, MMP16, SRPRA, MSL2, COPS6, SLC35B2, WIPF1, ZBTB10, MAP9, TRAM1, RBM43, AGO1, NTNG2, ZFP28, SLC71A1, SH3BP5, PRKCE, ADCY9, CLTA, CCDC85B, PTPRM, FOXF2, CEP170, CCND1,
GPHRA, LASP1, TBC1D8, CD248, SV2A, ILK, DZIP1L, GDF15, LRIF1, ARMH4, TNKS, EBF1, FNDC3B, THOC5, GSTM1, CALHM2, S1PR1, MAPK12, EID1, NEK6, CNPY4, ZBTB38, UBFD1, PARVA, CRTAP,
KAT6B, TIMP2, SLC1A2, SYT12, RAB39B, NAALADL2, P3H3, CELSR3, KCNAB2, PKD1, ITGA7, MRAS, RBMS3, PDZK1, ZNF804A, PAMR1, HHIPL1, CELF2, SGCB, ANKRD40, ZCCHC14, ALDH1L2, RIN3, PLAUR, ERLIN1,
B4GALT4, CMBL, PCGF2, CCDC102B, PIGT, SLFN11, TMEM200A, MINAR1, NIPA1, INSIG1, NPC1, SERTAD2, NDUFAF3, GNG2, HVCN1, C4orf46, CCDC85A, ABCC4, BCAT1, PLCB4, FGF18, RPGRIP1L, ARMCX6, MIA3, ANK2,
DPYSL3, TGOLN2, GNPDA1, FBLN2, IFT122, RCN1, EDA2R, CD63, TSPAN4, FUS, WARS1, TSPYL2, MEIS1, STEAP3, DCAF4, SAE1, DNAAF3, GRID1, ATP11C, PICALM, SEC62, TCEAL1, SUN2, TSC1, HERC4,
G6PC3, DPYD, QKI, AFF2, MSX1, TENT5A, FN1, SPART, BBS9, BDKRB2, DIS3L, ANKRD11, DOCK2, MAT2A, PSIP1, ARL3, LY6E, CARD8, SPOP, ITGBL1, FAM43B, GGCX, GJD3, LRRC34, ARMC9,
PER3, IRS1, KCNK2, HOXA10, FAM50A, SNF8, MTCL1, COPZ2, PCDHGB5, SCARF2, ADGRE5, COPB1, ZNF560, DCHS1, RNASET2, HRCT1, OPCML, CAPN5, VAC14, USP9Y, SQSTM1, TRAM2, ARHGAP29, TSHZ1, ZDHHC2,
DDX19B, SARDH, PKN3, KMT2E, ADI1, ZNF69, GXYLT2, HLX, TCEAL7, MICB, UMAD1, MMP3, GPER1, ARF4, NEK2, AP1S2, ATP2B4, PELO, APAF1, ZNF275, RPS6KA2, TBL2, CLIC4, KCTD6, SPARC,
RASSF1, TMEM8B, TAF9B, SAMD4A, KCNA6, SYNC, FKBP10, EIF1AY, TCF7L2, BTBD2, IARS1, HEG1, CACHD1, S1PR3, SYNJ2, GNAI2, JAM3, LIMK1, SMIM10L1, RUNX1T1, RASSF8, PKIG, PPM1K, PRKCA, TBL1X,
PLEKHG4, ABCB1, IFFO1, SMAD6, ASNS, SSC5D, PHF3, TRIOBP, HACE1, ZEB1, CAB39L, ANKRD34A, ARHGAP9, PLEKHA4, TBX15, NHSL2, FBLN7, ZNF395, PLBD2, ZNF382, HSPB6, ZBED3, PATZ1, PTCH1, PPM1M,
HAS2, LOXL1, REPIN1, AHRR, GRAMD1B, VEGFB, PLCL1, FBXO17, SHCBP1, SH3BP4, FGFR1, ARHGEF25, HSD17B14, SURF4, SLC16A5, COL14A1, RAB23, LAMA2, GIPC3, APBA1, RTL8B, PTBP2, DLC1, GRK5, RPS4Y1,
CHIC1, GNE, NPEPL1, RUNX3, POLR3C, DIP2C, SERINC3, SLC4A8, USP1, GBE1, PDGFRL, LAMA4, JCAD, TMEM231, INPP5A, SLC7A14, FABP3, ZNF367, CAPSL, ANGPTL2, KDELR2, PXK, FBN2, CZIB, TXNRD1,
GDF5, BEST1, APH1B, DBF4, PGRMC1, HEXB, TUB, PBLD, ADAMTSL1, UBASH3B, PCOLCE2, ZBTB41, PTAR1, SLC1A5, SLC39A13, HS3ST3A1, VAMP3, OLFML2B, MUC12, SEPTIN9, ANXA5, DIRAS1, ALCAM, TMED4, TMEM39A,
CEP20, OAF, COL5A2, NTN4, TMCO4, COPG1, APCDD1L, GPX8, KRT19, LARP1, DOCK10, S100A4, ANKRD28, LOXL3, SKA2, KDELR1, CNTN3, SULF1, MAFG, MMP2, TUSC3, POU6F1, ADAM23, NUMBL, SLF2,
DHDDS, EXTL2, DKK1, HSP90B1, ZNF536, NXPE3, CTIF, ROCK1, ZFTA, ARMCX1, ELFN1, THY1, BAALC, NDUFAB1, FAM50B, ARL6IP5, PRDX5, SNCAIP, NLGN1, APBB1IP, EFEMP2, MRPL51, CHPF2, PEA15, COX7A2L,
TFE3, TSPAN5, PFN2, ENG, TGFB1I1, CNRIP1, TMEM120A, CDH2, ACBD3, C14orf132, DRAM1, IFT52, SLC4A4, CREBL2, LMAN2, IFT38, FAM171A1, MGAT5B, CRAT, BAG2, PTGR1, KANK2, INPP4B, TNFRSF10C, LRRFIP2,
SOAT2, ARCN1, FARP1, SRGAP1, SLC9A7, RGS10, ARHGEF17, PTN, ARHGAP23, HIC1, GDI1, SLC9A8, CRACR2A, NHERF2, DENND1A, STK16, PXDC1, NID2, SSX2IP, EEF2K, CYP4V2, PM20D2, NR1D2, PTP4A2, RHOQ,
MOXD1, DDAH1, CLMP, IGF2BP3, STRADB, GLIPR1, RBFOX2, TPCN1, DSEL, SLC43A1, ID2, DNAJC8, VOPP1, MICA, HERPUD1, TBCEL, HSD3B7, ABCA2, TOX2, ZNF334, RTL6, CACNA2D3, TERF1, DZIP1, CHST14,
NUDT10, RGN, FIBP, PKIA, AMIGO2, CREBRF, TTC28, NUDT16, TGFBR3, TMEM263, BASP1, LOC102724560, TMEM97, TRPA1, RTL8C, HOXA9, LIMD1, ZDHHC17, SWAP70, ISLR, L3HYPDH, PRSS12, SLIT3, SIGIRR, PHC3,
DIAPH3, EPRS1, GLT8D2, GSPT2, FOXL1, ITGA11, FAM114A1, GCLM, POGLUT3, LMAN1, SLC17A5, RND3, IGFBP3, CUL7, ABCD1, GPC6, AXL, PLXNC1, SEC13, PPP3CA, FZD7, TSPYL5, HPS3, YIPF5, LRRC32,
DUSP10, PRKAR2B, GDNF, HAGHL, NR0B1, HMGA1, PTPRJ, FNDC3A, TAFA5, NAP1L3, PDIA6, ERGIC1, BLOC1S1, MAMLD1, DAGLA, TP53BP1, TBC1D24, CDC50A, NOMO3, PEAR1, MED16, HAND2, WASHC2C, BPNT2, ZEB2,
REV3L, SCN8A, DCC, AFF3, ABI2, CFH, MARCHF6, TPGS2, TCEA1, PCDHGB4, STARD13, PGM3, AKAP6, PDZRN3, CDH4, TBX18, WDR5B, TMED7-TICAM2, SERINC1, VEGFC, PRKG1, DOK7, FNIP1, NUCB1, SLC7A11,
SLC39A7, KLF12, WNT5B, CFL2, PLXNA4, TMEM255B, ADGRA2, LTBP3, ZNF148, FAR2, SGCE, HECW1, BOD1, SPNS1, AMPH, DNAJC18, NCR3LG1, PRSS23, NCAM1, SYNE3, TMEM35A, ARHGEF2, SDC2, MICU1, TMEM119,
NRN1, DENND2A, NFIX, SAR1A, SMPD1, ITFG1, FAM107B, SLC4A7, ACE, MEGF6, GOLM1, CTSO, P2RX4, PEAK1, CGGBP1, B4GAT1, ATP6V1G2, BTBD1, TFPI, SPATA13, SCARA3, MUSK, PXMP2, FGF23, MAP10,
CAV1, LMBR1, CTF1, PLXND1, MAP4K2, SHROOM3, COLEC12, USP32, PGPEP1, NQO1, CACNA1B, CBR3, PSD3, SCAMP3, KAZALD1, TSPOAP1, SLC41A2, SEC16B, SDF4, RAB3IL1, ORAI2, MAGI2, POMT1, GPX7, MC4R,
PIP5K1C, COL11A1, PGAP1, CREB3L1, KIF17, SNX9, VASN, ZFY, CDK14, ANKRD44, CDKN2C, SEC22B, TBX1, FRZB, LHX9, NRP1, KRTAP1-5, RPN2, BACE1, LDB2, COL6A3, RNF115, CPQ, CHN1, SOX12,
ZCCHC24, DENND5A, SHKBP1, CHRM3, TMEM47, SELENBP1, ATP6AP2, ARFGAP3, RGMB, CLIP2, MRC2, HOXA11, GAS1, NEK10, LRRC2, CYP2U1, LMOD1, ITM2C, DEMA1, SOX11, RPP25, GFPT1, FMN2, ADAMTS1, CALHM5,
CDIPT, MDFIC, ZIC2, ARMCX4, F2RL2, C12orf75, PRKG2, MXRA8, ZNF608, TOR1A, HP1BP3, SPAG9, WDR19, GRIA3, SLC46A1, UCP2, MXRA7, ATP8B1, ARF1, TNPO1, HABP4, ATRAID, CBX6, NSMAF, SYNJ1,
IL6ST, PCDHGB2, NES, DAB2, PRKD1, ASAP1, SSR3, PCDH18, SYNE1, DPY19L3, TMX4, ZNF354C, CALD1, MYDGF, BNC2, ACAA2, NAV3, RTN4, PEG10, SEC23A, OLFML3, ZNF217, RRAGC, CCDC80, SLC2A10,
PLCB1, NIPAL3, COPRS, SHISA4, CALU, ZMYND11, ATXN10, SAMD14, DDR2, PARD3B, MXRA5, EIF2AK4, SETDB2, PIEZO2, STXBP1, ATG12, HCFC1R1, B3GNT9, CTSL, RGS3, MAGED2, PRAF2, ECI2, CPNE7, SLITRK1,
CBLN1, SPOCK1, CEP57, TNFRSF19, MACIR, LONP1, REEP2, PJA2, EPS8, ST3GAL1, NUCB2, ACAN, RBM12B, STX2, H3-7, NACAD, NECTIN3, AK5, MKX, APLP1, COX20, EXT1, PSAT1, ASPH, NEGR1,
ADPGK, GLIS2, CCN2, GOLPH3, TMTC4, LIF, KLHL22, CYTL1, SELENOM, PLPBP, SCCPDH, HDLBP, JDP2, KHDRBS3, ROBO2, WDR6, ADAMTS2, CD68, ARHGAP22, PCNX4, MLPH, SNX2, COL1A2, ATP6V1C1, CDK19,
MYRIP, DPF2, NRSN2, GIT2, APOBEC3G, SCGB1D1, CETN2, NEK7, STAT2, PHGDH, CCDC149, SH2B3, MYEF2, ZIC1, TTC9C, HIBADH, TRPC4, H2AX, PURA, CEMIP, PHTF1, TMEM132B, WASHC2A, CARD19, TRPS1,
GDF11, COMMD4, CRIM1, PALM2AKAP2, MEIS2, OSR1, CACNA2D1, PLSCR4, ASPNAT, PTTG1IP, PIKFYVE, HOXA13, CDON, DPYSL2, ENPP1, ARAP3, GFER, UBL4A, RASA3, USP11, VIM, PLD6, MYBL1, SNTB1, NPTX1,
AKT3, IVD, VASH1, TACC1, SEPHS2, SOCS5, TRPC3, DEK, TRO, PAX9, KCNMA1, MSRB3, TERF2IP, MYLK, SLC16A4, FOXC2, DOK5, PLPPR4, RNF214, TRHDE, NAGLU, ZNF358, AAMDC, NAB2, THNSL2,
TPM4, RENBP, UGDH, ODAD2, COL1A1, RAB34, CUL4B, BET1L, CNKSR3, ACSS3, STMN1, ENTREP3, SEMA3D, CLCN6, CTDSP2, CTHRC1, PTPN18, CPNE1, BMERB1, C1D, TTC21B, XPOT, PCNP, ZNF106, SERPINI1,
POFUT2, CCDC50, ZNF621, EML1, PMEPA1, ZBTB18, SPON2, HFE, RILPL2, MRGPRF, CDH11, CLTC, CAMK4, TNS3, PRTFDC1, TNFRSF10D, PPP1R12A, COL12A1, LMNB2, VAT1, SSR2, KIF20B, MAN1B1, SPATC1L, PDGFRA,
GOLGA3, CSMD2, ATPAF1, SSH1, SHLD2, WFDC1, TMEM38B, SEPTIN11, FLOT1, SLC14A1, BOC, ARMCX3, SP9, NFASC, TMED2, S100PBP, PI4K2B, TMEM192, MSANTD4, TAGLN, C11orf68, ATP2B1, EMILIN2, MAGED1, MYO9B,
APIP, SNRPB2, TWIST1, CLDN11, LHX2, GSTM2, NTF3, TMTC1, FRMD6, PCDHGA12, RNF114, HSPA5, SARM1, GAS6, SLC35G2, LGALS1, A1BG, RNF24, SEMA3B, KCTD10, H2AZ2, RASGRF2, FLNC, CENPO, EMILIN1,
CKAP4, COL6A2, SLC6A17, TNIK, HS3ST3B1, TBC1D17, CTSZ, GLG1, OSR2, FERMT2, SMIM29, ABHD2, CDKL1, COPA, VEZF1, CEP250, DKK3, CAMKK1, TCEA2, LZTS2, GREM1, SIL1, MASP1, FLCN, TUBA1A,
HSPA13, PLCL2, WASF3, ARHGAP18, YIPF3, P3H1, ERP29, PYCR1, QNG1, STMN2, KCNE4, ABL2, MAN2B2, SEC31A, ANXA11, SAV1, FGF1, AARS1, SRR, CACNA1C, SLC67A1, CARS1, UCMA, L1CAM, FLT1,
FTH1, PREX1, MDK, MMP1, APBB1, WASHC5, OS9, PLPP5, CDK4, ITGA4, ARHGAP24, SCYL1, FAM162B, SLC36A4, ST13, NBPF3, PRRX1, VCAN, GPR176, DNAJC13, LRFN4, ATM, SLC5A3, SGTB, PCDHGB7,
TRIM55, MSRA, AKAP12, MYO9A, ARHGAP12, ELOVL5, ANKMY2, RUSF1, RECK, FOXQ1, PHACTR2, GANAB, POLR2M, TCF12, FBLN5, TBX3, ZNF695, ZNF251, CLEC11A, TAF6, CD302, GARS1, MBNL1, SPHKAP, TNS2,
TRAK2, MAP2K3, MTSS2, MANBA, GRINA, MSANTD3-TMEFF1, TRERF1, NDNF, PLPP3, MAGEH1, ANPEP, ROCK2, SLC9D1, PDE4DIP, RCN3, CHCHD3, DNASE2, CNTLN, LOXL2, LPIN1, HSPB7, TLN2, NR3C1, ZNF618, RHOA,
DENND3, CD109, PSD2, CD99, RETREG2, TBX4, CDK2AP1, GLI2, RADIL, CDC42EP3, UBB, ITGB1, CPED1, LPAR1, CEP85L, LUM, NPDC1, LATS2, PELI2, ARFGAP1, TIPARP, CFDP1, MYL6B, SEL1L, TMEM132D,
CORO2B, ZBTB4, ABRAXAS1, DDOST, PDE4A, TMED7, ARL10, RRBP1, PSG5, FSTL1
